# CPC009 VCAP 24H-BRD-A11087911-10.0

Organism: Homo sapiens
Source: Enrichr library LINCS L1000 Chem Pert
Set type: genes differentially expressed after treatment with a drug or compound
Resource: https://clue.io/

Up-regulated or higher (67):
CASQ2, GHRHR, APMAP, IMPDH1, ACAN, FAM149B1, KAT7, WASHC3, PNLIPRP2, ZNHIT3, KRT6B, FAM234B, BARX1, ENSA, EPCIP, MARCKS, MCTP1, NR2F6, PRY, LINC01565, ABCC8, ZNHIT6, CCND2, CHM, HLA-DRA,
EIF3A, TAX1BP1, BIRC5, BAX, DECR2, BABAM2, PKP3, BEST2, EI24, KHDRBS3, IL1R1, EPS8L1, NRG1, ARID1A, STUM, IMPG1, ODR4, EPS8, CCDC25, NPBWR2, ZNF586, ADCK2, ST3GAL6, APOE, ATP6V0E1,
ANGPT2, ITGB3, P4HA2, ZNF79, HLA-DMA, PMP22, DPY19L2P2, PMPCA, MLLT11, PPIL2, ACKR4, COPS8, CRCT1, PLPBP, NOTCH1, DCAF11, CTNNA1

Down-regulated or lower (82):
ARF1, CDV3, METTL4, LHX2, ADGRB1, GABRR2, GPR161, EIF3G, CASP3, KANSL1L, EFCAB14, EPM2A, MACF1, ULK2, KYAT3, AKT1, RPAP1, ATP6V1D, TUBB6, RBPMS, ARHGEF7, NIPSNAP1, ABCC6, ATOX1, YRDC,
RFX5, FKBP1A, FN1, GIT2, PROS1, ASGR1, UBE3C, CACFD1, SMNDC1, AHNAK, HNRNPH2, IKBKB, ADAP1, AKAP6, TRAPPC6A, DSP, KCND3, ZMYM2, EPS8L1, EPS8L2, VPS72, MVB12B, ITGA2B, BAHD1, CNPPD1,
ATXN7L1, DNAJB5, CLCA1, AKR1C1, HOXA11, DIPK2B, APC2, NOC2L, IPPK, ARHGAP28, NR2C2, AURKA, NUP133, DFFB, NR2E1, UBE3B, FBN1, DPP6, ACTL8, MSH6, CSNK1G1, CR2, EPRS1, CLCNKB, SHB,
CLINT1, FBLN2, KLHL27, ELK4, FERMT2, SMARCA4, CABIN1
